IQ 1_LS 180
Homo sapiens, Harmonizome dataset Tahoe Therapeutics Tahoe 100M Perturbation Atlas

IQ 1 perturbation in LS 180 cell line (Tahoe Therapeutics)

Set type: drug perturbation
Association: gene-drug perturbation associations by differential expression of gene following drug perturbation
Measurement: gene expression by RNA-seq

Increased expression (100):
- HSP90AA1 (heat shock protein 90 alpha family class A member 1)
- FAT1 (FAT atypical cadherin 1)
- ONECUT3 (one cut homeobox 3)
- TNS4 (tensin 4)
- CEMIP (cell migration inducing hyaluronidase 1)
- MUC5AC (mucin 5AC, oligomeric mucus/gel-forming)
- ASPH (aspartate beta-hydroxylase)
- AREG (amphiregulin)
- ACTG1 (actin gamma 1)
- FTH1 (ferritin heavy chain 1)
- KRT8 (keratin 8)
- VEGFA (vascular endothelial growth factor A)
- LMO7 (LIM domain 7)
- SPTBN1 (spectrin beta, non-erythrocytic 1)
- HSPA8 (heat shock protein family A (Hsp70) member 8)
- SLC2A1 (solute carrier family 2 member 1)
- CALR (calreticulin)
- MUC5B (mucin 5B, oligomeric mucus/gel-forming)
- EXT1 (exostosin glycosyltransferase 1)
- TMSB4X (thymosin beta 4 X-linked)
- KRT18 (keratin 18)
- CEACAM5 (CEA cell adhesion molecule 5)
- QSOX1 (quiescin sulfhydryl oxidase 1)
- GMDS (GDP-mannose 4,6-dehydratase)
- TIPARP (TCDD inducible poly(ADP-ribose) polymerase)
- LOC102724023 (glutamine amidotransferase class 1 domain containing 3B)
- PPP1R15A (protein phosphatase 1 regulatory subunit 15A)
- PPP3CA (protein phosphatase 3 catalytic subunit alpha)
- JAG1 (jagged canonical Notch ligand 1)
- HIVEP2 (HIVEP zinc finger 2)
- ANTXR2 (ANTXR cell adhesion molecule 2)
- EEF2 (eukaryotic translation elongation factor 2)
- CALM1 (calmodulin 1)
- ST3GAL1 (ST3 beta-galactoside alpha-2,3-sialyltransferase 1)
- EGFR (epidermal growth factor receptor)
- SRRM2 (serine/arginine repetitive matrix 2)
- DUSP4 (dual specificity phosphatase 4)
- RPL3 (ribosomal protein L3)
- MPRIP (myosin phosphatase Rho interacting protein)
- PLEC (plectin)
- PITPNC1 (phosphatidylinositol transfer protein cytoplasmic 1)
- MCL1 (MCL1 apoptosis regulator, BCL2 family member)
- MARCHF3 (membrane associated ring-CH-type finger 3)
- GBE1 (1,4-alpha-glucan branching enzyme 1)
- FLNB (filamin B)
- CRIM1 (cysteine rich transmembrane BMP regulator 1)
- PSD3 (pleckstrin and Sec7 domain containing 3)
- PRG2 (proteoglycan 2, pro eosinophil major basic protein)
- MUC13 (mucin 13, cell surface associated)
- MYH9 (myosin heavy chain 9)
- ITPRID2 (ITPR interacting domain containing 2)
- ADM (adrenomedullin)
- ENO2 (enolase 2)
- POTEF (POTE ankyrin domain family member F)
- FOSB (FosB proto-oncogene, AP-1 transcription factor subunit)
- SLC38A2 (solute carrier family 38 member 2)
- EPB41L2 (erythrocyte membrane protein band 4.1 like 2)
- DNAJA1 (DnaJ heat shock protein family (Hsp40) member A1)
- SHB (SH2 domain containing adaptor protein B)
- NAB1 (NGFI-A binding protein 1)
- SF3A1 (splicing factor 3a subunit 1)
- MYO1E (myosin IE)
- TPM3 (tropomyosin 3)
- FLNA (filamin A)
- SEPTIN9 (septin 9)
- CADPS (calcium dependent secretion activator)
- TUBB4B (tubulin beta 4B class IVb)
- TBC1D8 (TBC1 domain family member 8)
- LURAP1L (leucine rich adaptor protein 1 like)
- SOX4 (SRY-box transcription factor 4)
- MT2A (metallothionein 2A)
- TPM4 (tropomyosin 4)
- TSC22D1 (TSC22 domain family member 1)
- PDE10A (phosphodiesterase 10A)
- SIM2 (SIM bHLH transcription factor 2)
- PDZD8 (PDZ domain containing 8)
- SMC1A (structural maintenance of chromosomes 1A)
- PDLIM5 (PDZ and LIM domain 5)
- GAREM1 (GRB2 associated regulator of MAPK1 subtype 1)
- F3 (coagulation factor III, tissue factor)
- INTS6 (integrator complex subunit 6)
- LDHA (lactate dehydrogenase A)
- PTPRK (protein tyrosine phosphatase receptor type K)
- RPN1 (ribophorin I)
- HNRNPUL2 (heterogeneous nuclear ribonucleoprotein U like 2)
- EIF5 (eukaryotic translation initiation factor 5)
- LAMA4 (laminin subunit alpha 4)
- RNASE12 (ribonuclease A family member 12 (inactive))
- POLR2A (RNA polymerase II subunit A)
- LGALS3 (galectin 3)
- APLP2 (amyloid beta precursor like protein 2)
- FOSL1 (FOS like 1, AP-1 transcription factor subunit)
- TGFBR3 (transforming growth factor beta receptor 3)
- CLCN3 (Cl-/H+ antiporter 3)
- ITGA2 (integrin subunit alpha 2)
- PSMA7 (proteasome 20S subunit alpha 7)
- LUZP1 (leucine zipper protein 1)
- CEMIP2 (cell migration inducing hyaluronidase 2)
- SMAD3 (SMAD family member 3)
- ATP2A2 (ATPase sarcoplasmic/endoplasmic reticulum Ca2+ transporting 2)

Decreased expression (100):
- HSPA5 (heat shock protein family A (Hsp70) member 5)
- NPSR1 (neuropeptide S receptor 1)
- GAPDH (glyceraldehyde-3-phosphate dehydrogenase)
- RPS6 (ribosomal protein S6)
- NALF1 (NALCN channel auxiliary factor 1)
- GOLGA4 (golgin A4)
- TPT1 (tumor protein, translationally-controlled 1)
- RPLP1 (ribosomal protein lateral stalk subunit P1)
- MDM2 (MDM2 proto-oncogene)
- RPL34 (ribosomal protein L34)
- GPHN (gephyrin)
- PTMA (prothymosin alpha)
- RPLP0 (ribosomal protein lateral stalk subunit P0)
- RBM39 (RNA binding motif protein 39)
- ALCAM (activated leukocyte cell adhesion molecule)
- MED13L (mediator complex subunit 13L)
- RAB1A (RAB1A, member RAS oncogene family)
- GCC2 (GRIP and coiled-coil domain containing 2)
- PABPC1 (poly(A) binding protein cytoplasmic 1)
- KDM3A (lysine demethylase 3A)
- RPL12 (ribosomal protein L12)
- PPP2R2A (protein phosphatase 2 regulatory subunit Balpha)
- RBPJ (recombination signal binding protein for immunoglobulin kappa J region)
- TNFRSF10B (TNF receptor superfamily member 10b)
- PNISR (PNN interacting serine and arginine rich protein)
- IARS1 (isoleucyl-tRNA synthetase 1)
- RPL27A (ribosomal protein L27a)
- RPS27A (ribosomal protein S27a)
- ZFAND3 (zinc finger AN1-type containing 3)
- WDR45B (WD repeat domain 45B)
- RPS12 (ribosomal protein S12)
- RAB3GAP1 (RAB3 GTPase activating protein catalytic subunit 1)
- AGAP1 (ArfGAP with GTPase domain, ankyrin repeat and PH domain 1)
- CD55 (CD55 molecule (Cromer blood group))
- HSP90B1 (heat shock protein 90 beta family member 1)
- GDF15 (growth differentiation factor 15)
- HSPD1 (heat shock protein family D (Hsp60) member 1)
- NF1 (neurofibromin 1)
- RPL26 (ribosomal protein L26)
- ANKRD11 (ankyrin repeat domain 11)
- RPS8 (ribosomal protein S8)
- RPL13A (ribosomal protein L13a)
- SERINC5 (serine incorporator 5)
- ITPR2 (inositol 1,4,5-trisphosphate receptor type 2)
- PAN3 (poly(A) specific ribonuclease subunit PAN3)
- WAC (WW domain containing adaptor with coiled-coil)
- PTPRR (protein tyrosine phosphatase receptor type R)
- RPS25 (ribosomal protein S25)
- PUM2 (pumilio RNA binding family member 2)
- RPS24 (ribosomal protein S24)
- RPLP2 (ribosomal protein lateral stalk subunit P2)
- TAF1D (TATA-box binding protein associated factor, RNA polymerase I subunit D)
- SBF2 (SET binding factor 2)
- EIF1 (eukaryotic translation initiation factor 1)
- CANX (calnexin)
- COG5 (component of oligomeric golgi complex 5)
- RPL35A (ribosomal protein L35a)
- BCAT1 (branched chain amino acid transaminase 1)
- GARS1 (glycyl-tRNA synthetase 1)
- RPL37 (ribosomal protein L37)
- ZNF292 (zinc finger protein 292)
- ARID4B (AT-rich interaction domain 4B)
- SETD5 (SET domain containing 5)
- RPL37A (ribosomal protein L37a)
- RPS16 (ribosomal protein S16)
- S100A6 (S100 calcium binding protein A6)
- MAP4 (microtubule associated protein 4)
- SEC31A (SEC31 homolog A, COPII component)
- BIRC6 (baculoviral IAP repeat containing 6)
- RPS2 (ribosomal protein S2)
- TBL1XR1 (TBL1X/Y related 1)
- RNF145 (ring finger protein 145)
- ERO1A (endoplasmic reticulum oxidoreductase 1 alpha)
- TMSB10 (thymosin beta 10)
- RPL11 (ribosomal protein L11)
- GFPT1 (glutamine--fructose-6-phosphate transaminase 1)
- AGR2 (anterior gradient 2, protein disulphide isomerase family member)
- NAP1L1 (nucleosome assembly protein 1 like 1)
- FAM13A (family with sequence similarity 13 member A)
- MATR3 (matrin 3)
- NFIA (nuclear factor I A)
- MARCHF6 (membrane associated ring-CH-type finger 6)
- RPS13 (ribosomal protein S13)
- RPS3 (ribosomal protein S3)
- RPS19 (ribosomal protein S19)
- AHNAK (AHNAK nucleoprotein)
- ESYT2 (extended synaptotagmin 2)
- USP3 (ubiquitin specific peptidase 3)
- OGA (O-GlcNAcase)
- APBB2 (amyloid beta precursor protein binding family B member 2)
- HMGA1 (high mobility group AT-hook 1)
- CD46 (CD46 molecule)
- KPNB1 (karyopherin subunit beta 1)
- RPL23 (ribosomal protein L23)
- ARFGEF2 (ARF guanine nucleotide exchange factor 2)
- S100P (S100 calcium binding protein P)
- HSD17B12 (hydroxysteroid 17-beta dehydrogenase 12)
- MECOM (MDS1 and EVI1 complex locus)
- RACK1 (receptor for activated C kinase 1)
- BAIAP2L1 (BAR/IMD domain containing adaptor protein 2 like 1)
